Organism: Homo sapiens
Source: Enrichr library LINCS L1000 Chem Pert Consensus Sigs
Set type: genes differentially expressed after treatment with a drug or compound
Resource: https://maayanlab.cloud/sigcom-lincs/#/Download

Up-regulated or higher (248):
IFIT1, MSMB, IFI16, FABP4, ISG15, RARRES1, ASS1, COTL1, DDR2, CSRP2, CAST, DUSP5, NINL, CLIP2, COLEC12, STEAP1, TIPARP, ANXA3, STN1, ENPP4, MVP, LGALS1, PDLIM3, F3, RPS6KA2,
KLF2, AHNAK, SYNM, CEACAM1, LOX, EDF1, CREM, ACTA2, COL3A1, TSPAN1, PDE9A, TPD52, MLPH, PNMA8A, S100A6, TAPBPL, SERPINA3, TPM2, ABCC5, MFAP2, FOXF1, VPS28, EFHD2, FST, BST2,
GTPBP8, MX1, ZSCAN18, SLAMF7, GPRC5A, GREM1, FSTL1, FBXW7, ATP10B, CXCL1, UCP2, CUEDC2, BHLHE41, MFNG, FBN1, NCAN, PTX3, CEACAM6, IL1B, KCNJ2, TAGLN, MXRA5, TMPRSS2, IFI35, CLEC11A,
CREB3L1, ANXA6, STC1, DHRS3, CAPN3, TRIM22, GOLM1, BASP1, PAK1, OAS2, SLC7A8, FBXL5, TBC1D9, PTPRD, RCAN1, LRRC15, ACTG2, SFRP4, NDUFAF3, FABP5, NUPR1, PSCA, IFITM2, RGS10, LAMP3,
MAGED2, CDC20, LXN, BLNK, G0S2, ZHX2, RTN2, GLT8D2, COMP, AZGP1, WWTR1, RCN1, CHMP2A, TCN1, LAMA4, PCNA, TRIP6, ARMCX2, SPOCK1, MRPS16, CAP2, CSGALNACT1, ALG8, MRPS28, LTF,
MUC4, SERPINB1, RNF144A, CLDN8, NTS, DCLK1, NTRK2, CPSF1, WSB1, ZDHHC11, PTPRN2, KLF6, LCN2, SLC4A4, NR4A2, PPARG, SRPX2, NR4A1, EEF1D, CRABP2, PALLD, TAOK3, STOM, ATP2C2, KLK11,
IFITM3, TMEM268, KDM5D, TBC1D16, NRN1, SEC62, TMSB15A, BCAS1, LPXN, FERMT1, COL16A1, PYCARD, FXYD3, ITGB7, ETS1, MAPKAPK2, SPRR3, TFF1, COL5A2, HLA-F, COX7A1, ALDH1A3, THBS4, ERBIN, MDK,
CEACAM5, UBA7, SERPINE2, S100P, SCUBE2, PRKAR2B, PEG3, SFRP1, FKBP10, INHBA, EIF1AY, TSPAN6, MYL6B, AOC1, NEFH, NBL1, RBP1, HBB, IFITM1, LIMA1, PTP4A3, CCN2, PLAT, PYGL, COL10A1,
RGCC, KRT13, CXCL8, KLK10, SIX1, SERPINB6, SCNN1A, IRF1, WLS, CDKN1B, ANXA11, SLC2A10, FRZB, DPYSL3, ITGA4, TMPRSS4, FHOD3, SYT1, ADIRF, NPR3, TOX3, TFF3, SLC16A5, IGFBP5, NMRK1,
CLNS1A, IFI44, PLAAT3, AKAP12, S100A2, CALB1, CDH11, HLA-DPA1, LGALS3BP, LAMP5, GYG1, KLK6, GALNT7, RASSF2, NID2, PARP8, DDX3Y, PLAAT4, RPS4Y1, APOD, NR1H2, SRC, MDFIC

Down-regulated or lower (241):
ABCB1, ABCG2, ADGRA3, ADGRG6, ADH1B, ADH5, AHNAK2, AHR, AHSG, AKAP7, AKR1C1, AKR1C3, AKR1D1, ALDH1A1, ALDH2, ALDH8A1, ANXA5, APC, APOA2, APOB, APOC3, AQP9, ARHGAP17, ARL6IP1, ASGR2,
AUTS2, BACH1, BAG3, BAG5, BEX1, C6, C9, CADM1, CALR, CASP2, CCL19, CCL21, CCN3, CCNB1, CD14, CD163, CD69, CD86, CDH2, CDKN2A, CEP135, CHD1L, CHPT1, CKB, CKS2,
CLDN10, CLEC3B, CLU, COBLL1, COMMD8, CPA3, CPB2, CRHBP, CXCL10, CXCL12, CXCL13, CXCR4, CYBB, CYP2C8, CYP3A5, DIO1, DMD, DNAJB4, DSG2, EDNRB, EIF1AX, EIF5, EMP2, EXT1, F2,
F9, FASN, FCN3, FGA, FGB, FGFR3, FGG, FMO3, FN1, FOXA2, GAL, GATA2, GDE1, GLA, GLRX5, GNA11, GNA15, GNAS, GNG11, GULP1, HAL, HAVCR1, HDGF, HEBP1, HGF,
HHEX, HLA-DQA1, HMGN3, HPGD, HSPA1A, HYAL1, IL18, IL32, INSIG1, JCHAIN, KCTD5, KDM6A, KIF14, KMO, L1CAM, LAPTM4B, LDB2, LDOC1, LIMS1, LMBRD1, LPIN1, LUM, LYPD1, MAFB, MAGEA3,
MAGEA6, MAMLD1, MAP3K7CL, MAPRE1, MCUR1, MED23, MEOX2, MFGE8, MITF, MMADHC, MS4A6A, MYO1B, NBEA, NGRN, NNMT, NOTCH2NLA, NPIPB3, NR2F6, NSDHL, NT5DC2, OAT, OPN3, P2RY14, PANK3, PERP,
PEX3, PFN2, PLCB1, PLEKHM1, PLK1, PLK2, PLS3, PMM2, PPL, PPOX, PROM1, PRRC2C, PTPRK, RAB32, RAB5IF, RBP4, RFC5, RGS13, RNF128, RRAS2, RTL8C, RUBCNL, SALL1, SCAF4, SCAND1,
SCGN, SCN3A, SELENOP, SERPINA1, SERPINA6, SETD5, SGK1, SHCBP1, SLC1A1, SLC22A1, SLC25A37, SLC2A1, SLC30A1, SLC9A6, SMAD1, SMC1A, SNX3, SPIB, SPRY1, SQLE, STK26, STRAP, STUB1, SUCO, SULT2A1,
SWAP70, TDO2, TES, TFEC, TFPI, TGM2, TIMM22, TIMM8B, TLR2, TLR4, TM4SF4, TMEM41B, TNFRSF11B, TOP1, TPD52L1, TPSAB1, TPSB2, TRPS1, TSC22D1, TSPAN13, TSPAN7, TTR, TXNDC9, UBE2E3, UFM1,
UGT2B15, UGT2B28, UNC50, VAMP7, VAMP8, VAT1, VSIG4, VTN, YBX1, YOD1, YTHDF1, ZC3HAV1, ZEB2, ZFP36L2, ZNF512B, ZW10

Gene set: KU-C104233
